Organism: Mus musculus
Source: Enrichr library RNAseq Automatic GEO Signatures Mouse
Set type: genes differentially expressed between conditions of a GEO RNA-seq study

Up-regulated or higher (250):
Crat, Hoxa5, Map3k20, Arsj, Sptlc1, Pidd1, Gpr83, Tirap, Hoxb5, Kif19a, Dram1, Fndc9, Sntb1, Slc16a4, Plaat1, Spata21, St6galnac6, Skap2, Rec8, Unc5b, Rad54l, Myh14, Rap2b, Gss, Fbxl8,
Hoxa2, Tnfaip3, Tpbgl, Cdca7l, Lss, Aunip, Ppp1r16b, Alg3, Sgms2, Unc45b, Clec5a, Hps6, Trim14, Serpinc1, Sel1l3, Grid2ip, Pif1, Nxph1, Lhx1, Pcdh20, Rxfp3, Dpp7, Irx2, Ccdc163, Mybl1,
Vcan, Zcwpw1, Tubb4a, Galr1, Nmu, Irx5, Col20a1, Dock6, Hpse, Abca7, Tbc1d1, Osbpl1a, Sapcd1, Btg3, Hoxa4, Hoxc4, Aifm3, Sirt7, Hsd3b7, Ano10, Gm6136, Cthrc1, Dhrs11, Hpgds, Rnpepl1,
Adamtsl2, Pou3f4, Card9, Cdc25b, Irx3, Shroom1, Pofut1, Slc25a37, Mcm6, Asap3, Nqo2, Irx1, Nemp1, Ntng2, Hoxb4, Pcdhga11, Ddc, Alpk1, Sec14l3, Smug1, Zfp488, Zfp365, Ccna1, Lrch3, Aldh5a1,
Idua, Hoxc6, Flrt1, Gpt, Hoxa6, Hoxa7, Elovl7, Pdzd2, Rtn4rl2, Mlxipl, Nfasc, Ppp1r3d, Chd7, Hoxc8, Hpdl, Rffl, Arhgap4, Ddx11, Grhl3, Crb1, Necab2, Bcam, Gm3373, Zfp970, Gjc2,
Itgb7, P2rx5, Nmur2, Dolk, Ccnjl, Slc25a35, Ifi30, Hsd11b1, Xylt1, Tnfrsf23, Pacsin2, Tedc2, Gm10644, Tgfa, Tbc1d5, Btbd3, Strada, Gm28437, Gm14288, Gabpb2, Mab21l2, Ap5z1, Ccdc88b, Trmt2b, Gm28778,
Hoxa1, Fanca, Bora, Pcyt2, Timeless, Cabcoco1, Hoxb7, Prima1, Zbtb18, Cyp2b19, Mog, Megf11, Slc29a3, Ccr5, Lrrk2, Adcy8, Sumf1, Tshz1, Capn12, Hsf4, Clu, Slc7a8, Dgka, Abcd2, Ampd3,
Zdhhc14, Arhgef2, Mesp2, Gucy1a1, Cisd3, Pcsk6, Riox2, Susd5, GM15440, Calca, Gli3, Gm20517, Gm27029, Zeb2, Prrg1, Bank1, Ganc, Lgi3, Duxbl1, Tafa4, Mterf1b, Asb4, P2rx4, Acp6, Baiap3,
1600012H06Rik, Tmem121b, Pde3a, Dhcr24, Trp53i11, Calcr, Tlr1, Slc35a2, Hoxc5, Il21r, Rft1, Dusp15, Fah, Hemk1, Vash1, Klhl4, Slc46a1, Insc, Mapk12, Cdk18, Piezo1, Sema6d, Abhd6, Hck, Tmem278,
Sox21, Mfng, Sirpa, Abcb1b, Tmem132d, Stx2, Numb, Pip4k2a, Tmem106a, Rflna, Tulp1, Tnfrsf22, Padi2, Rasal1, Slc19a3, Nlrp6, Hapln4, Stk10, Xrcc3, Dck, Shisa4, Rap1gap, Tyms, Ptgr3, Asb2

Down-regulated or lower (250):
4930444P10Rik, 4933412A08Rik, A530084C06RIK, A930011G23Rik, Abcc2, Acta1, Adamtsl1, Adnp2, AF529169, Akirin2, Akr1c19, Amigo2, Ankfn1, Ankrd45, Ar, Arl15, Arrdc3, Asic2, Atp6-ps, Atxn7l3b, B3glct, BC030500, Bcl11b, Bcl2, Bend5,
Bex1, Brinp2, Btg1, Bzw2, C1qtnf3, C2cd4d, Ca12, Calhm5, Cckar, Ccn2, Cdc42ep3, Cdh4, Cdk15, Ces5a, Chmp2b, Chst9, Cirbp, Cited1, Cited2, Clca3a1, Cldn1, Col12a1, Cpa2, Cpa4, Cpne4,
Ctxn2, Cux1, Cyp26b1, Cyth3, D830030K20Rik, Dact1, Dlgap1, Dnah5, Dnah8, Dnajb5, Drd1, Drd5, Dusp4, Dyrk3, Efna3, Egfem1, Egr4, Eid1, Epha3, Epm2a, Esr1, Exph5, Fbn1, Fgf15, Fosb,
Fosl1, Foxo1, Foxp1, Foxq1, Frat2, Frem1, Galnt14, Galnt17, Gfra2, Gfra3, Gla, Gm10476, Gm17509, Gm21596, Gm21972, Gm2956, Gm6981, Gm7293, Gm7964, Gmnc, Gpc5, Gpr149, H2-Q7, Hhip, Hmgb1-ps3,
Hnrnpa0, Hoxa10, Hoxa11, Hoxa9, Hoxc10, Hoxc11, Hoxc12, Hoxc9, Hoxd10, Hoxd11, Hoxd8, Hoxd9, Hspa1a, Id4, Igfbp5, Igsf3, Irak1bp1, Irf2bp2, Isoc1, Itga11, Josd1, Kcng3, Kcnip4, Kctd4, Kit,
Klf11, Klf4, Klf6, Klhdc2, Klhdc9, Klhl1, Klhl14, Klrg1, Nrl, Lhcgr, Lmo2, Lypd1, Lyrm4, Lzts1, Marchf3, Mat2a, Mb21d2, Mc4r, Mctp2, Met, Mgam, Msc, Mycn, Myo15b, Myo18b,
Myo1b, Myom1, Ndp, Nectin4, Net1, Nfil3, Niban1, Arc, Nol4, Npas1, Npas3, Npas4, Nptx2, Npy1r, Nr4a2, Nrep, Nsg2, Ntf3, Nup62cl, Nxph4, Oxct2b, Oxtr, Pappa2, Pard6g, Pcdhac1,
Pcdhga1, Pcdhga6, Pde1a, Pdzrn4, Phox2a, Pla2r1, Plch1, Plk2, Plppr1, Ccn3, Ppm1n, Prickle2, Prnp, Prps1, Pthlh, Pwwp4a, Rab22a, Rab3ip, Rbm24, Rem2, Rgs2, Rnf138rt1, Rnf2, Robo3, RP23-253I14.4,
Rps16-ps2, Rxfp1, Scube2, Sema3f, Sfrp2, Sgcz, Sh3bgrl2, Shisa6, Slc24a3, Gda, Slc25a30, Slc26a3, Slc26a7, Slc35f2, Smoc2, Snai2, Sox4, Spint2, Srxn1, Stmn4, Stra6l, Tceal6, Tdp2, Tiprl, Tm4sf5,
Tmem132b, Tmem198, Tmem232, Tob1, Tox, Tpbg, Trib2, Trpc3, Tshz3, Tspyl1, Tusc3, Txnrd3, Ubald1, Vcpkmt, Vmn2r87, Whrn, Wnt2, Yeats4, Zbtb16, Zbtb5, Zc4h2, Zfp1002, Zfp180, Zfp383, Zmynd19

Gene list: Supraspinal V2A Underlie Forelimb GSE108775 1
Study: GSE108775
